CDK2AP2
Homo sapiens, Harmonizome dataset CM4AI KOLF21J CRISPRi Gene Perturbation Atlas

cyclin-dependent kinase 2 associated protein 2. This gene encodes a protein that interacts with cyclin-dependent kinase 2 associated protein 1. Pseudogenes associated with this gene are located on chromosomes 7 and 9. Alternatively spliced transcript variants have been observed for this gene. [provided by RefSeq, Dec 2012] (NCBI Entrez Gene Database, 10263)

Set type: gene perturbation
Association: gene-gene perturbation associations by differential expression of gene A following perturbation of gene B
Measurement: gene expression by RNA-seq

Increased expression (195):
ZAP70, PDZD9, PEAR1, NCF1, CELA3B, UGT1A1, FGL1, CELF6, CD14, KNG1, SLC26A4, CARD18, CARD16, MYBPHL, MYT1L, TAS2R5, HBA2, ELAVL4, FOXR1, MTTP, PAX9, SLC39A12, BMP3, TREML1, DLL4,
MAGED4, TTLL8, CPB1, CRX, MS4A18, GUCY2D, SLC25A20, RFPL3, C3AR1, ARSF, PECAM1, TNFSF10, LYVE1, SLFN14, NXPE1, ZNF727, ALDOB, RTL9, SOFU1, GARIN6, H2AC1, CFAP107, CCDC197, ACP4, MUCL3,
NHERF4, FAM240C, SPEGNB, ERLN, OR56B2, CIMIP2B, ACKR5, MCHR2, FRG2C, MLN, TNFRSF19, CD79A, DNASE2B, HSPB6, APOBEC4, C1QTNF8, PRR18, TCF23, CCR8, S100B, MS4A13, FAM131C, SLC22A8, C15orf62, APOBEC3A,
SLC2A7, CEACAM8, LOC124905976, ERICH6B, PRSS57, OR13A1, CSF3R, ACKR2, MUC13, PAGE2B, RNF224, CLCA1, AQP1, APOL1, HELT, CER1, PSKH2, PDCD1, MAMLD1, KLF2, SLC6A17, OR2M4, F2RL3, RSPH10B2, RGSL1,
EDN3, CPA4, NIM1K, APOD, PAGE4, KCNC2, IFNE, DNAH8, GCNT3, SCNN1B, PDK4, C1orf185, MRGPRX3, ITGA8, HPGDS, MEIG1, GSTA5, NPR3, PCDHGA11, SIDT1, PASD1, AMDHD1, RAB40AL, MMP10, GPAT2,
PTHLH, RP1, RAB7B, DBH, MAGEC3, WFDC6, SLC39A4, ZFP3, APELA, SLC7A3, ABTB3, TAF3, STX19, LCP2, OTOG, NOTO, TMPRSS5, ARSI, SCIN, ZNF441, EFCAB9, PRSS8, OVCH1, UCMA, LHX8,
AASS, LUC7L2, ZNF266, WDR81, DENND2B, PARVB, ODAD3, FAR1, CHST12, RAD51D, EXOC5, C1QL1, POLR1E, ELAPOR2, CATIP, RAD23A, RCN3, ARHGAP39, AKAP14, KDM3B, PILRB, EIF2AK4, DIS3, ANKRD34A, DGKB,
JMJD6, ARHGEF25, RPL36A, TMEM131L, ERCC5, ATP6V0C, KAT7, FIZ1, COQ9, PRKRIP1, TRPM7, PPM1J, ARF1, KLF15, BRF1, SNAPIN, ABCB5, RAB38, NXF1, TNFRSF21

Decreased expression (117):
AGBL4, LSMEM1, CYP3A43, GLIPR1, CCDC27, HNF1B, GJA9, MAP3K19, CIMAP1B, DGCR6, FCGR2A, PRB4, RGS11, HCRTR1, BRDT, TNFRSF6B, PLIN1, SPAAR, TTLL2, GREP1, MSMP, TAS2R1, H2BW2, GARIN1A, CCDC187,
FAM221B, GAD1, ITGB7, PYGO1, ALS2CL, CPTP, AP5B1, GPD1L, TCP11L1, CSTF2T, HMMR, FASTKD4, ZWINT, ADRA2B, TCEAL3, PDE3A, ZNF17, RAPGEF4, GNA13, CRPPA, SLC25A39, ETV1, MSS51, SLC16A2, CWC27,
PANO1, CHTF8, BCL9, ZBTB7A, ZNF354B, HBP1, SCD5, NUP93, NPPC, PCDHA6, ZNF436, ZNF92, PADI4, KLHL5, HLA-DMB, SNX11, RCBTB1, SULT1A2, ARHGAP30, ADGRD1, TMEM171, GPAT3, STAT2, FAM24B, ZDHHC20,
URM1, YBEY, TMEM127, GEMIN5, SLC35D3, FER1L6, RSPH14, UNC5B, SRPRB, CPT1C, C12orf43, MYO9B, CDK2AP2, CFAP90, NME2, CCDC144A, ANKRD61, OAS3, SOX8, EBPL, TBC1D9, ZNF579, ADAT2, HNRNPC, ARMC8,
SARS1, RAB3C, CKS2, SUMO2, RNASEK, NUMA1, ARMC7, SNX15, SLC30A8, METTL13, NCKAP1, POLG, HS3ST4, CHRDL1, DERL2, USP5, SENP8
